Organism: Homo sapiens
Source: Harmonizome dataset Carcinogenome Chemical Perturbation Carcinogenicity Signatures
Set type: small molecule perturbation
Association: gene-small molecule perturbation associations by differential expression of gene following small molecule perturbation
Measurement: gene expression by L1000 assay

Increased expression (29):
GPER1, FOXO4, E2F2, CHN1, HLA-DRA, PEX11A, TIAM1, SMARCD2, GPATCH8, EVL, MEST, NMU, CCNA1, SPTAN1, WIF1, TRAPPC4, NUCB2, CCNF, SOCS2, DYRK3, PHKA1, TRIM9, GATA2, LPAR2, SLC24A3,
KIZ, TAC4, NOSIP, ELAVL3

Decreased expression (32):
KDM3A, OXA1L, CDKN1B, LDHD, CASP7, FAIM, IARS2, NIT1, ZNF586, HERPUD1, GNAS, NT5DC2, UBE3C, WASHC4, ADI1, RRP12, DNAJA3, TLR4, SCAND1, XPO7, PPP2R5E, NRIP1, YME1L1, DERA, TWF2,
RAI14, KLF2, GLOD4, SERPIND1, PPP4R1, LYPLA2, RHOT2

Gene set: CRCGN010_HEPG2_24H:I06
(4-chloro-2-methylphenoxy)acetic acid 0.68 um perturbation at 24 h in HEPG2 (Carcinogenome)
